Organism: Homo sapiens
Source: Enrichr library HDSigDB Human 2021
Set type: gene signatures collected for Huntington's disease research
Resource: https://www.hdinhd.org/

Genes (22):
- UBE3A (ubiquitin protein ligase E3A)
- RRP7A (ribosomal RNA processing 7 homolog A)
- NPC2 (NPC intracellular cholesterol transporter 2)
- GLT8D1 (glycosyltransferase 8 domain containing 1)
- UBE2J1 (ubiquitin conjugating enzyme E2 J1)
- ARF1 (ARF GTPase 1)
- MAP1LC3B (microtubule associated protein 1 light chain 3 beta)
- UBA5 (ubiquitin like modifier activating enzyme 5)
- CTTN (cortactin)
- CEBPG (CCAAT enhancer binding protein gamma)
- FYRD1 (FYRN and FYRC domains INO80 complex interactor 1)
- HIGD1A (HIG1 hypoxia inducible domain family member 1A)
- RNF10 (ring finger protein 10)
- COPA (coat protein complex I subunit alpha)
- MAP1LC3B2 (microtubule associated protein 1 light chain 3 beta 2)
- ITGB1BP1 (integrin subunit beta 1 binding protein 1)
- PLAGL1 (PLAG1 like zinc finger 1)
- COPS8 (COP9 signalosome subunit 8)
- PRPF39 (pre-mRNA processing factor 39)
- SCCPDH (saccharopine dehydrogenase (putative))
- ZBED3 (zinc finger BED-type containing 3)
- RRP7BP (ribosomal RNA processing 7 homolog B, pseudogene)

Gene set: Genes Down-Regulated In Expression In Mbnl1/2 KO MEFs Vs WT MEFs GSE60487
Study: GSE60487
